LJP009 A375 24H-KIN001-127-3.33
Homo sapiens, Enrichr library LINCS L1000 Chem Pert

Set type: genes differentially expressed after treatment with a drug or compound
Resource: https://clue.io/

Up-regulated or higher (48):
ARL4C, ATP9A, BASP1, BEX3, BMP2, BTG1, BZW2, CD55, CLU, COBL, CPVL, CYP51A1, DEPP1, EPB41L3, FADS1, FGFR2, GAL, GPX3, HMGCS1, HOPX, HSPB8, HTATIP2, IGF2BP3, IRS2, LCN2,
LDLR, MAPK1IP1L, ME1, MGLL, NGRN, NOTCH2NLA, NTS, NUDT4, PDZD8, PERP, RBPMS, REG1A, RHOBTB3, SCD, SERPINE2, SERPING1, SOX11, STC1, TCF4, TNS1, TRIP6, TSPAN13, VCAN

Down-regulated or lower (25):
- RGS4 (regulator of G protein signaling 4)
- MYBL1 (MYB proto-oncogene like 1)
- DCUN1D4 (defective in cullin neddylation 1 domain containing 4)
- MATN2 (matrilin 2)
- EPHA3 (EPH receptor A3)
- GALNT10 (polypeptide N-acetylgalactosaminyltransferase 10)
- SCGB2A1 (secretoglobin family 2A member 1)
- PTPRC (protein tyrosine phosphatase receptor type C)
- PEG3 (paternally expressed 3)
- RHOB (ras homolog family member B)
- CHEK2 (checkpoint kinase 2)
- ESR1 (estrogen receptor 1)
- SCGB2A2 (secretoglobin family 2A member 2)
- MICB (MHC class I polypeptide-related sequence B)
- EPHX1 (epoxide hydrolase 1)
- CD9 (CD9 molecule)
- CD69 (CD69 molecule)
- METRN (meteorin, glial cell differentiation regulator)
- SLC16A3 (solute carrier family 16 member 3)
- PRKACB (protein kinase cAMP-activated catalytic subunit beta)
- BIRC2 (baculoviral IAP repeat containing 2)
- SQOR (sulfide quinone oxidoreductase)
- ACAA1 (acetyl-CoA acyltransferase 1)
- RPIA (ribose 5-phosphate isomerase A)
- NQO1 (NAD(P)H quinone dehydrogenase 1)
